Organism: Homo sapiens
Source: Harmonizome dataset LINCS L1000 CMAP Signatures of Differentially Expressed Genes for Small Molecules
Set type: small molecule perturbation
Association: gene-small molecule associations by differential expression of gene following small molecule perturbation
Measurement: gene expression by L1000 assay

Increased expression (66):
- 1060P11.3
- ADGRG6 (adhesion G protein-coupled receptor G6)
- AGL (amylo-alpha-1,6-glucosidase and 4-alpha-glucanotransferase)
- AKAP7 (A-kinase anchoring protein 7)
- ANXA1 (annexin A1)
- APOD (apolipoprotein D)
- ARID5B (AT-rich interaction domain 5B)
- BHLHE41 (basic helix-loop-helix family member e41)
- BST2 (bone marrow stromal cell antigen 2)
- C1QA (complement C1q A chain)
- CBR3 (carbonyl reductase 3)
- CCNG2 (cyclin G2)
- CDKN1B (cyclin dependent kinase inhibitor 1B)
- CEBPD (CCAAT enhancer binding protein delta)
- CHI3L1 (chitinase 3 like 1)
- CITED2 (Cbp/p300 interacting transactivator with ED-rich tail 2)
- COBLL1 (cordon-bleu WH2 repeat protein like 1)
- DDR1 (discoidin domain receptor tyrosine kinase 1)
- DEPP1 (DEPP autophagy regulator 1)
- DRC9 (dynein regulatory complex subunit 9)
- DUSP1 (dual specificity phosphatase 1)
- EGR1 (early growth response 1)
- ETV1 (ETS variant transcription factor 1)
- FMO2 (flavin containing dimethylaniline monoxygenase 2)
- FOS (Fos proto-oncogene, AP-1 transcription factor subunit)
- FZD7 (frizzled class receptor 7)
- GATA3 (GATA binding protein 3)
- GBP2 (guanylate binding protein 2)
- GPX3 (glutathione peroxidase 3)
- GRAMD1C (GRAM domain containing 1C)
- GSN (gelsolin)
- H1-0 (H1.0 linker histone)
- H2BC8 (H2B clustered histone 8)
- HECA (HECA ribonucleoprotein granule regulator)
- HOPX (HOP homeobox)
- HOXC6 (homeobox C6)
- IGF2BP3 (insulin like growth factor 2 mRNA binding protein 3)
- IGL (immunoglobulin lambda locus)
- KDM3A (lysine demethylase 3A)
- KRT15 (keratin 15)
- LTBP3 (latent transforming growth factor beta binding protein 3)
- LTF (lactotransferrin)
- MAOB (monoamine oxidase B)
- MFGE8 (milk fat globule EGF and factor V/VIII domain containing)
- MGP (matrix Gla protein)
- MYBPC1 (myosin binding protein C1)
- NFIB (nuclear factor I B)
- NFIL3 (nuclear factor, interleukin 3 regulated)
- NFKBIA (NFKB inhibitor alpha)
- NHERF1 (NHERF family PDZ scaffold protein 1)
- NR2F2 (nuclear receptor subfamily 2 group F member 2)
- NUPR1 (nuclear protein 1, transcriptional regulator)
- PBXIP1 (PBX homeobox interacting protein 1)
- PEX11A (peroxisomal biogenesis factor 11 alpha)
- PITX1 (paired like homeodomain 1)
- PLOD2 (procollagen-lysine,2-oxoglutarate 5-dioxygenase 2)
- SLC7A7 (solute carrier family 7 member 7)
- STX1A (syntaxin 1A)
- TCIM (transcriptional and immune response regulator)
- TFPI (tissue factor pathway inhibitor)
- TMEM47 (transmembrane protein 47)
- TPD52L1 (TPD52 like 1)
- TSC22D3 (TSC22 domain family member 3)
- TXNIP (thioredoxin interacting protein)
- USP6NL (USP6 N-terminal like)
- VCAM1 (vascular cell adhesion molecule 1)

Decreased expression (36):
- ATP10B (ATPase phospholipid transporting 10B (putative))
- CADM1 (cell adhesion molecule 1)
- CCND1 (cyclin D1)
- CCNE2 (cyclin E2)
- CDC25A (cell division cycle 25A)
- CDK5R1 (cyclin dependent kinase 5 regulatory subunit 1)
- CEACAM5 (CEA cell adhesion molecule 5)
- CEACAM6 (CEA cell adhesion molecule 6)
- CXADR (CXADR cell adhesion molecule)
- DDX21 (DExD-box helicase 21)
- EEF1E1 (eukaryotic translation elongation factor 1 epsilon 1)
- EPHA3 (EPH receptor A3)
- ETS1 (ETS proto-oncogene 1, transcription factor)
- FABP4 (fatty acid binding protein 4)
- FOSL1 (FOS like 1, AP-1 transcription factor subunit)
- FST (follistatin)
- HLA-DQA1 (major histocompatibility complex, class II, DQ alpha 1)
- IL1B (interleukin 1 beta)
- KRT23 (keratin 23)
- MAT2A (methionine adenosyltransferase 2A)
- MICAL2 (microtubule associated monooxygenase, calponin and LIM domain containing 2)
- PDGFA (platelet derived growth factor subunit A)
- PENK (proenkephalin)
- PHLDA2 (pleckstrin homology like domain family A member 2)
- PI3 (peptidase inhibitor 3)
- POLR2I (RNA polymerase II subunit I)
- POLR2L (RNA polymerase II, I and III subunit L)
- POLR3K (RNA polymerase III subunit K)
- PTGS2 (prostaglandin-endoperoxide synthase 2)
- RRS1 (regulator of ribosome synthesis 1)
- SEMA3C (semaphorin 3C)
- SLCO3A1 (solute carrier organic anion transporter family member 3A1)
- SLPI (secretory leukocyte peptidase inhibitor)
- TCFL5 (transcription factor like 5)
- TXNDC9 (thioredoxin domain containing 9)
- YWHAE (tyrosine 3-monooxygenase/tryptophan 5-monooxygenase activation protein epsilon)

Set: BRD-K50140147_NVP-TAE684_HME1_3_h_0.04_um
